# cefotetan-3997

Organism: Homo sapiens
Source: Harmonizome dataset CMAP Signatures of Differentially Expressed Genes for Small Molecules
Set type: small molecule perturbation
Association: gene-small molecule associations by differential expression of gene following small molecule perturbation
Measurement: gene expression by microarray

Increased expression (99):
A1CF, ABCA2, ACO2, ADD2, AKAP5, AKAP8L, ALDH3B1, ALOX5, ANP32A-IT1, APOM, ASTN2, ATG10, BEND5, C3, CACNG5, CBFA2T2, CD58, CD86, CDY1, CEP295, CFAP68, CFLAR, CHIA, CMAHP, COL1A1,
COL4A3, COL7A1, COPG2IT1, DIAPH2-AS1, DKK3, DPF3, DRD2, EBF2, EFEMP2, EFNB3, EGOT, ELOVL2, ERC2, ERG28, GAL3ST4, GIP, GLYAT, GMPR, GPR17, GRM3, H4C8, HOXB1, HS6ST1, IHH, IL12B,
ITFG2, ITGA7, ITGB8, KCNAB1, KCNJ15, KLHL22, LAT2, LCOR, LILRB1, LINC00652, LY86, MED16, MLANA, MORC1, NAB1, NHERF1, OLFM1, OR2H2, OTULINL, P2RY13, PCDHA5, PDPR, PLCH2, PPP4R4, PRELID3A,
PRKCI, PRSS22, PSG9, PTGIR, RARG, RIN3, RPL35A, RRP12, SGCD, SLC38A7, SLCO1C1, SYNJ1, TFAP2C, THBD, TRIM31, TUBA4B, VIPR2, VPS50, WNK1, XRCC6, ZBTB18, ZFHX2, ZNF235, ZNF75D

Decreased expression (94):
NIPAL2, SCGB2A2, SLC6A9, MXD3, OVGP1, CYB5R2, CCDC198, CLEC2B, EFNB1, ZNF37BP, ITGB7, ALOX15B, PARD6A, ZCWPW1, STEAP4, NOCT, DLK2, LOC390998, DNAH17, FBXO2, ATAD5, PLCD1, C1orf21, TMEM53, IL7,
MAFG, SMR3A, KRT33A, HDAC7, RAB3IL1, RPRM, GPR85, FAM184A, FLT4, DGCR11, ARHGEF10L, STAC, MAP3K7CL, ME3, EPN1, LATS1, CRMP1, ANG, H2AC13, DAGLA, RPP25, AXIN1, TESPA1, CBX8, CMKLR2,
KIAA1549L, TFAP4, AGMAT, TEP1, BTF3P11, DZANK1, RNPEPL1, CCT6B, PRB3, TIGD6, WDR33, FRS3, OSBP2, SCUBE3, CNGB3, CUEDC1, ENOX1, ITGAL, SLAMF7, LOC729164, ZNF268, RWDD2A, FRMPD1, KIRREL1, LMCD1,
LINC00260, CRYBB2P1, ZNHIT2, PLEKHG6, ADAM2, PALMD, RELB, SCN9A, FBXW7, AHDC1, PIP, BMP15, IL1RAPL2, LYL1, USP20, ALOX12, NTSR1, RAPGEFL1, ZNF667
